Gene set: CPC006 THP1 6H-vx-680-10.0
Species: Homo sapiens
Database: Enrichr library LINCS L1000 Chem Pert
Set type: genes differentially expressed after treatment with a drug or compound
Resource: https://clue.io/

Up-regulated or higher (94):
- ABL1 (ABL proto-oncogene 1, non-receptor tyrosine kinase)
- ADAP1 (ArfGAP with dual PH domains 1)
- ADAR (adenosine deaminase RNA specific)
- AFF1 (ALF transcription elongation factor 1)
- AKAP13 (A-kinase anchoring protein 13)
- ALOX5AP (arachidonate 5-lipoxygenase activating protein)
- ANKRA2 (ankyrin repeat family A member 2)
- ANKRD12 (ankyrin repeat domain 12)
- APLNR (apelin receptor)
- APOOL (apolipoprotein O like)
- ARFGAP1 (ARF GTPase activating protein 1)
- ARHGAP19 (Rho GTPase activating protein 19)
- ARHGAP28 (Rho GTPase activating protein 28)
- BATF (basic leucine zipper ATF-like transcription factor)
- BBX (BBX high mobility group box domain containing)
- BFSP2 (beaded filament structural protein 2)
- BRD3OS (BRD3 opposite strand)
- CA12 (carbonic anhydrase 12)
- CALY (calcyon neuron specific vesicular protein)
- CAPRIN1 (cell cycle associated protein 1)
- CBLL1 (Cbl proto-oncogene like 1)
- CDC14A (cell division cycle 14A)
- CEP170 (centrosomal protein 170)
- CFAP45 (cilia and flagella associated protein 45)
- CGREF1 (cell growth regulator with EF-hand domain 1)
- CH25H (cholesterol 25-hydroxylase)
- CHRDL1 (chordin like 1)
- CIZ1 (CDKN1A interacting zinc finger protein 1)
- CLCN7 (Cl-/H+ antiporter 7)
- CLIP1 (CAP-Gly domain containing linker protein 1)
- CLTA (clathrin light chain A)
- COIL (coilin)
- COPS8 (COP9 signalosome subunit 8)
- CTSE (cathepsin E)
- DCAF6 (DDB1 and CUL4 associated factor 6)
- DSG2 (desmoglein 2)
- EPS8 (EGFR pathway substrate 8, signaling adaptor)
- EPS8L2 (EPS8 signaling adaptor L2)
- EXT1 (exostosin glycosyltransferase 1)
- FAM182B (family with sequence similarity 182 member B)
- FASTKD1 (FASTK mitochondrial RNA regulator 1)
- FXYD5 (FXYD domain containing ion transport regulator 5)
- G6PC2 (glucose-6-phosphatase catalytic subunit 2)
- GMFB (glia maturation factor beta)
- GYS1 (glycogen synthase 1)
- HADHA (hydroxyacyl-CoA dehydrogenase trifunctional multienzyme complex subunit alpha)
- HIC2 (HIC ZBTB transcriptional repressor 2)
- HNRNPH2 (heterogeneous nuclear ribonucleoprotein H2)
- HNRNPL (heterogeneous nuclear ribonucleoprotein L)
- IDUA (alpha-L-iduronidase)
- INF2 (inverted formin 2)
- IPPK (inositol-pentakisphosphate 2-kinase)
- ITGA4 (integrin subunit alpha 4)
- ITGB3 (integrin subunit beta 3)
- JMJD7 (jumonji domain containing 7)
- KAT8 (lysine acetyltransferase 8)
- KLHL22 (kelch like family member 22)
- KLK13 (kallikrein related peptidase 13)
- KNG1 (kininogen 1)
- MAN2B1 (mannosidase alpha class 2B member 1)
- MAP2K2 (mitogen-activated protein kinase kinase 2)
- MARS1 (methionyl-tRNA synthetase 1)
- MEIS3P1 (Meis homeobox 3 pseudogene 1)
- MT1G (metallothionein 1G)
- MTMR7 (myotubularin related protein 7)
- NAXD (NAD(P)HX dehydratase)
- NBR1 (NBR1 autophagy cargo receptor)
- NCR3 (natural cytotoxicity triggering receptor 3)
- NOTCH1 (notch receptor 1)
- NPBWR2 (neuropeptides B and W receptor 2)
- NPEPL1 (aminopeptidase like 1)
- NPHP4 (nephrocystin 4)
- NR2F6 (nuclear receptor subfamily 2 group F member 6)
- NRSN2 (neurensin 2)
- NRTN (neurturin)
- OPRPN (opiorphin prepropeptide)
- OR10J1 (olfactory receptor family 10 subfamily J member 1)
- PAFAH1B3 (platelet activating factor acetylhydrolase 1b catalytic subunit 3)
- PDGFRA (platelet derived growth factor receptor alpha)
- PMP22 (peripheral myelin protein 22)
- PNLIPRP2 (pancreatic lipase related protein 2 (gene/pseudogene))
- PPP2R3C (protein phosphatase 2 regulatory subunit B''gamma)
- PTN (pleiotrophin)
- RARB (retinoic acid receptor beta)
- REEP4 (receptor accessory protein 4)
- RPA1 (replication protein A1)
- RREB1 (ras responsive element binding protein 1)
- SOX11 (SRY-box transcription factor 11)
- ST3GAL6 (ST3 beta-galactoside alpha-2,3-sialyltransferase 6)
- TBC1D1 (TBC1 domain family member 1)
- TEX41 (testis expressed 41)
- TRIM13 (tripartite motif containing 13)
- ULK2 (unc-51 like autophagy activating kinase 2)
- XK (X-linked Kx blood group antigen, Kell and VPS13A binding protein)

Down-regulated or lower (63):
AAK1, ADCY2, ADRA1A, AGAP2, AKAP1, AKAP13, AKR7A3, ALX3, ARL6IP4, ATG3, B3GALT1, B4GALT1, BBS4, BNC2, CD68, CD86, CD8A, CDK1, CENPN, CHGA, CLN5, CLTB, CNPPD1, CX3CR1, CYFIP2,
DHX38, DNAJC15, DNPEP, DNTTIP2, DYRK1B, EIF4B, ERAP1, ERLIN2, EXTL1, EYA2, FERMT2, FPR3, GAR1, GNAI2, GPR22, GPX1, HDAC6, HEMK1, HSD17B11, KCNA6, KRT10, LEPR, LOC100499177, MBNL1, NOSIP,
PAPPA2, PPIC, PPID, QTGAL, RBMS1, SMARCC1, SMNDC1, TBC1D31, TESK1, TNIP1, TSR3, ZNF839, ZP2
